Gene list: Saquinavir_NCI-H2347
Species: Homo sapiens
Database: Harmonizome dataset Tahoe Therapeutics Tahoe 100M Perturbation Atlas
Description: Saquinavir perturbation in NCI-H2347 cell line (Tahoe Therapeutics)
Set type: drug perturbation
Association: gene-drug perturbation associations by differential expression of gene following drug perturbation
Measurement: gene expression by RNA-seq

Increased expression (100):
- HSP90B1 (heat shock protein 90 beta family member 1)
- ITGA2 (integrin subunit alpha 2)
- ERO1A (endoplasmic reticulum oxidoreductase 1 alpha)
- HSP90AB1 (heat shock protein 90 alpha family class B member 1)
- TPT1 (tumor protein, translationally-controlled 1)
- NPM1 (nucleophosmin 1)
- WSB1 (WD repeat and SOCS box containing 1)
- RPLP0 (ribosomal protein lateral stalk subunit P0)
- RPS8 (ribosomal protein S8)
- RPS12 (ribosomal protein S12)
- SQSTM1 (sequestosome 1)
- STAT1 (signal transducer and activator of transcription 1)
- PABPC1 (poly(A) binding protein cytoplasmic 1)
- DSCAM (DS cell adhesion molecule)
- HSPA5 (heat shock protein family A (Hsp70) member 5)
- IFI6 (interferon alpha inducible protein 6)
- RPS3 (ribosomal protein S3)
- FAM13A (family with sequence similarity 13 member A)
- GRB10 (growth factor receptor bound protein 10)
- BZW1 (basic leucine zipper and W2 domains 1)
- ARL6IP1 (ARL6 interacting reticulophagy regulator 1)
- IFI16 (interferon gamma inducible protein 16)
- PTK2 (protein tyrosine kinase 2)
- CTNNB1 (catenin beta 1)
- NAMPT (nicotinamide phosphoribosyltransferase)
- RPS24 (ribosomal protein S24)
- LAMC2 (laminin subunit gamma 2)
- RPS27A (ribosomal protein S27a)
- PGK1 (phosphoglycerate kinase 1)
- FHIT (fragile histidine triad diadenosine triphosphatase)
- NAV2 (neuron navigator 2)
- VIM (vimentin)
- PARP14 (poly(ADP-ribose) polymerase family member 14)
- LPP (LIM domain containing preferred translocation partner in lipoma)
- LDHA (lactate dehydrogenase A)
- EFNA5 (ephrin A5)
- RACK1 (receptor for activated C kinase 1)
- SOX4 (SRY-box transcription factor 4)
- SAMD4A (sterile alpha motif domain containing 4A)
- TBL1XR1 (TBL1X/Y related 1)
- ZFP36L1 (ZFP36 like 1 zinc finger CCCH-type)
- SOD2 (superoxide dismutase 2)
- DSPP (dentin sialophosphoprotein)
- DUSP6 (dual specificity phosphatase 6)
- PLOD2 (procollagen-lysine,2-oxoglutarate 5-dioxygenase 2)
- HILPDA (hypoxia inducible lipid droplet associated)
- ARRDC3 (arrestin domain containing 3)
- NAP1L1 (nucleosome assembly protein 1 like 1)
- ZNF292 (zinc finger protein 292)
- ATP1B1 (ATPase Na+/K+ transporting subunit beta 1)
- RPL30 (ribosomal protein L30)
- CSNK1A1 (casein kinase 1 alpha 1)
- IFI27 (interferon alpha inducible protein 27)
- FBXO32 (F-box protein 32)
- HIF1A (hypoxia inducible factor 1 subunit alpha)
- RPS25 (ribosomal protein S25)
- EIF4G2 (eukaryotic translation initiation factor 4 gamma 2)
- RYBP (RING1 and YY1 binding protein)
- MX2 (MX dynamin like GTPase 2)
- NUFIP2 (nuclear FMR1 interacting protein 2)
- H1-0 (H1.0 linker histone)
- NF1 (neurofibromin 1)
- TMSB4X (thymosin beta 4 X-linked)
- RPL37A (ribosomal protein L37a)
- HMGB2 (high mobility group box 2)
- BAZ1A (bromodomain adjacent to zinc finger domain 1A)
- MYL6 (myosin light chain 6)
- SET (SET nuclear proto-oncogene)
- TOP2A (DNA topoisomerase II alpha)
- ABL2 (ABL proto-oncogene 2, non-receptor tyrosine kinase)
- PGBD5 (piggyBac transposable element derived 5)
- HSP90AA1 (heat shock protein 90 alpha family class A member 1)
- ENO1 (enolase 1)
- IRF2BP2 (interferon regulatory factor 2 binding protein 2)
- ATXN1 (ataxin 1)
- CANX (calnexin)
- RPS17 (ribosomal protein S17)
- SIPA1L1 (signal induced proliferation associated 1 like 1)
- LRBA (LPS responsive beige-like anchor protein)
- BBX (BBX high mobility group box domain containing)
- RPL26 (ribosomal protein L26)
- USP9X (ubiquitin specific peptidase 9 X-linked)
- ITGAV (integrin subunit alpha V)
- ARHGAP5 (Rho GTPase activating protein 5)
- RAD51B (RAD51 paralog B)
- AHNAK (AHNAK nucleoprotein)
- ELF2 (E74 like ETS transcription factor 2)
- CTSS (cathepsin S)
- ETV6 (ETS variant transcription factor 6)
- NR1D2 (nuclear receptor subfamily 1 group D member 2)
- TNRC6B (trinucleotide repeat containing adaptor 6B)
- ELL2 (elongation factor for RNA polymerase II 2)
- CLIP4 (CAP-Gly domain containing linker protein family member 4)
- LIMCH1 (LIM and calponin homology domains 1)
- PJA2 (praja ring finger ubiquitin ligase 2)
- OSMR (oncostatin M receptor)
- MACF1 (microtubule actin crosslinking factor 1)
- HERC4 (HECT and RLD domain containing E3 ubiquitin protein ligase 4)
- C6orf62 (chromosome 6 open reading frame 62)
- EXT1 (exostosin glycosyltransferase 1)

Decreased expression (100):
- FN1 (fibronectin 1)
- GAPDH (glyceraldehyde-3-phosphate dehydrogenase)
- POTEF (POTE ankyrin domain family member F)
- ACTG1 (actin gamma 1)
- TMSB10 (thymosin beta 10)
- FTL (ferritin light chain)
- NDRG1 (N-myc downstream regulated 1)
- RPS23 (ribosomal protein S23)
- GPRC5A (G protein-coupled receptor class C group 5 member A)
- ALCAM (activated leukocyte cell adhesion molecule)
- HMGA1 (high mobility group AT-hook 1)
- LOC112694756 (uncharaterized LOC112694756)
- RPL8 (ribosomal protein L8)
- KRT7 (keratin 7)
- EEF2 (eukaryotic translation elongation factor 2)
- ERC2 (ELKS/RAB6-interacting/CAST family member 2)
- RPS29 (ribosomal protein S29)
- RPL34 (ribosomal protein L34)
- WASF2 (WASP family member 2)
- G0S2 (G0/G1 switch 2)
- SLC38A1 (solute carrier family 38 member 1)
- FAM3C (FAM3 metabolism regulating signaling molecule C)
- MYH9 (myosin heavy chain 9)
- GOLGA4 (golgin A4)
- CCNL1 (cyclin L1)
- AREG (amphiregulin)
- P4HB (prolyl 4-hydroxylase subunit beta)
- S100A10 (S100 calcium binding protein A10)
- RPL32 (ribosomal protein L32)
- MT2A (metallothionein 2A)
- SCD (stearoyl-CoA desaturase)
- IFITM1 (interferon induced transmembrane protein 1)
- RNF145 (ring finger protein 145)
- MDK (midkine)
- RPLP2 (ribosomal protein lateral stalk subunit P2)
- TUBB4B (tubulin beta 4B class IVb)
- ITCH (itchy E3 ubiquitin protein ligase)
- CDCP1 (CUB domain containing protein 1)
- CLDN4 (claudin 4)
- HLA-B (major histocompatibility complex, class I, B)
- ADAM9 (ADAM metallopeptidase domain 9)
- PLEC (plectin)
- APLP2 (amyloid beta precursor like protein 2)
- RPS21 (ribosomal protein S21)
- LMAN1 (lectin, mannose binding 1)
- SREK1 (splicing regulatory glutamic acid and lysine rich protein 1)
- IGFBP3 (insulin like growth factor binding protein 3)
- MKI67 (marker of proliferation Ki-67)
- EGR1 (early growth response 1)
- RPL5 (ribosomal protein L5)
- ACTN4 (actinin alpha 4)
- ENO2 (enolase 2)
- RPS19 (ribosomal protein S19)
- MAP4 (microtubule associated protein 4)
- CCND1 (cyclin D1)
- RIOK3 (RIO kinase 3)
- SERPINB1 (serpin family B member 1)
- RALGPS2 (Ral GEF with PH domain and SH3 binding motif 2)
- SDC4 (syndecan 4)
- HNRNPD (heterogeneous nuclear ribonucleoprotein D)
- KMT2E (lysine methyltransferase 2E (inactive))
- TFG (trafficking from ER to golgi regulator)
- MAL2 (mal, T cell differentiation protein 2)
- RPS15 (ribosomal protein S15)
- MARCHF6 (membrane associated ring-CH-type finger 6)
- TXNRD1 (thioredoxin reductase 1)
- AP2B1 (adaptor related protein complex 2 subunit beta 1)
- SH3BGRL3 (SH3 domain binding glutamate rich protein like 3)
- CAPN2 (calpain 2)
- RPS6 (ribosomal protein S6)
- EZR (ezrin)
- UBE2H (ubiquitin conjugating enzyme E2 H)
- TMEM165 (transmembrane protein 165)
- NDFIP1 (Nedd4 family interacting protein 1)
- DEK (DEK proto-oncogene)
- DHX15 (DEAH-box helicase 15)
- VEGFA (vascular endothelial growth factor A)
- ARHGAP29 (Rho GTPase activating protein 29)
- CALU (calumenin)
- FOSL1 (FOS like 1, AP-1 transcription factor subunit)
- RBM39 (RNA binding motif protein 39)
- MEF2D (myocyte enhancer factor 2D)
- RAB1A (RAB1A, member RAS oncogene family)
- PALM2AKAP2 (PALM2 and AKAP2 fusion)
- S100A11 (S100 calcium binding protein A11)
- CLINT1 (clathrin interactor 1)
- RPL21 (ribosomal protein L21)
- RPL28 (ribosomal protein L28)
- DDX24 (DEAD-box helicase 24)
- HSPB1 (heat shock protein family B (small) member 1)
- TMOD3 (tropomodulin 3)
- PDLIM5 (PDZ and LIM domain 5)
- HDLBP (high density lipoprotein binding protein)
- FLNB (filamin B)
- TXNIP (thioredoxin interacting protein)
- KLF6 (KLF transcription factor 6)
- FLNA (filamin A)
- ELF3 (E74 like ETS transcription factor 3)
- IQGAP1 (IQ motif containing GTPase activating protein 1)
- MXD1 (MAX dimerization protein 1)
